# CPC014 MCF7 6H-stock1n-27488-10.0

Organism: Homo sapiens
Source: Enrichr library LINCS L1000 Chem Pert
Set type: genes differentially expressed after treatment with a drug or compound
Resource: https://clue.io/

Up-regulated or higher (28):
- AAGAB (alpha and gamma adaptin binding protein)
- AKT3 (AKT serine/threonine kinase 3)
- ANKRD12 (ankyrin repeat domain 12)
- CASKIN2 (CASK interacting protein 2)
- CCR9 (C-C motif chemokine receptor 9)
- CD81 (CD81 molecule)
- CLN3 (CLN3 lysosomal/endosomal transmembrane protein, battenin)
- CRBN (cereblon)
- EP300 (EP300 lysine acetyltransferase)
- ERG (ETS transcription factor ERG)
- ERGIC3 (ERGIC and golgi 3)
- ERLIN1 (ER lipid raft associated 1)
- GJB5 (gap junction protein beta 5)
- GP2 (glycoprotein 2)
- H2AC11 (H2A clustered histone 11)
- HEBP1 (heme binding protein 1)
- HEMK1 (HemK methyltransferase 1, mitochondrial release factors N(5)-glutamine)
- HLF (HLF transcription factor, PAR bZIP family member)
- HLTF (helicase like transcription factor)
- LARP1 (La ribonucleoprotein 1, translational regulator)
- MAP2K4 (mitogen-activated protein kinase kinase 4)
- MAPRE3 (microtubule associated protein RP/EB family member 3)
- MBNL2 (muscleblind like splicing regulator 2)
- PTK2B (protein tyrosine kinase 2 beta)
- SNHG20 (small nucleolar RNA host gene 20)
- SYNGR3 (synaptogyrin 3)
- XYLB (xylulokinase)
- ZNF839 (zinc finger protein 839)

Down-regulated or lower (7):
CCL18, ARID5B, ERLIN1, GM2A, DNPH1, DSN1, NRIP3
